Organism: Homo sapiens
Source: DSigDB
Evidence: expression signature from Connectivity Map microarrays

Down in MCF7 cells (22):
- ADCY1 (adenylate cyclase 1)
- ADD3 (adducin 3)
- ARMCX1 (armadillo repeat containing X-linked 1)
- BRINP3 (BMP/retinoic acid inducible neural specific 3)
- C8orf44-SGK3 (C8orf44-SGK3 readthrough)
- CYP1B1 (cytochrome P450 family 1 subfamily B member 1)
- DNAJC22 (DnaJ heat shock protein family (Hsp40) member C22)
- GPER1 (G protein-coupled estrogen receptor 1)
- HOXC6 (homeobox C6)
- JAK2 (Janus kinase 2)
- MAFB (MAF bZIP transcription factor B)
- MPPED2 (metallophosphoesterase domain containing 2)
- NR2F2 (nuclear receptor subfamily 2 group F member 2)
- PEX11A (peroxisomal biogenesis factor 11 alpha)
- PKIA (cAMP-dependent protein kinase inhibitor alpha)
- PRR15L (proline rich 15 like)
- RGS16 (regulator of G protein signaling 16)
- SGK3 (serum/glucocorticoid regulated kinase family member 3)
- SPATA7 (spermatogenesis associated 7)
- STARD13 (StAR related lipid transfer domain containing 13)
- TMT1A (thiol methyltransferase 1A)
- TXNIP (thioredoxin interacting protein)

Up in MCF7 cells (68):
ABCC1, ABCC3, ABHD3, ABHD4, ADCY7, AKR1C1, AKR1C2, AKR1C3, ANXA1, ASNS, ATF3, BANP, BCL2L11, CAMTA1, CBR3, CD55, CEBPB, CEBPG, CHAC1, CRELD1, CREM, DDIT3, DENND4A, DEPTOR, DNAJB1,
DNAJB4, DUSP4, EPHA2, ETV5, FOSL1, GADD45A, GCLC, GCLM, GDF15, GRB10, HMOX1, HSPA13, HSPA1A, HSPA1B, HSPA6, HSPH1, IL15RA, KIAA0513, LRP8, MAFF, MAFG, ME1, MIR22, MIR22HG, NUPR1,
OSGIN1, P4HA2, PCK2, PCYOX1L, PDGFA, PHLDA1, PIM1, PMAIP1, SIK1, SLC1A4, SLC7A11, SNAI2, STOML1, TES, TRIM16, TXNRD1, UNKL, VEGFA

Down in PC3 cells (109):
- ACTR5 (actin related protein 5)
- ADRB2 (adrenoceptor beta 2)
- AKAP1 (A-kinase anchoring protein 1)
- ARL4C (ARF like GTPase 4C)
- ATP2B1 (ATPase plasma membrane Ca2+ transporting 1)
- CARD10 (caspase recruitment domain family member 10)
- CCNA2 (cyclin A2)
- CD2AP (CD2 associated protein)
- CDC5L (cell division cycle 5 like)
- CDCA3 (cell division cycle associated 3)
- CDH11 (cadherin 11)
- CHST2 (carbohydrate sulfotransferase 2)
- COL5A2 (collagen type V alpha 2 chain)
- CXADR (CXADR cell adhesion molecule)
- CYP1B1 (cytochrome P450 family 1 subfamily B member 1)
- DENND2B (DENN domain containing 2B)
- DNAJC22 (DnaJ heat shock protein family (Hsp40) member C22)
- DPY19L2P2 (DPY19L2 pseudogene 2)
- DUSP6 (dual specificity phosphatase 6)
- E2F5 (E2F transcription factor 5)
- E2F8 (E2F transcription factor 8)
- ENC1 (ectodermal-neural cortex 1)
- ESPL1 (extra spindle pole bodies like 1, separase)
- FAM111A (FAM111 trypsin like peptidase A)
- FASTKD2 (FASTK mitochondrial RNA regulator 2)
- FJX1 (four-jointed box kinase 1)
- FOXA2 (forkhead box A2)
- FZD4 (frizzled class receptor 4)
- G0S2 (G0/G1 switch 2)
- GLI3 (GLI family zinc finger 3)
- GPR17 (G protein-coupled receptor 17)
- GUCY1A1 (guanylate cyclase 1 soluble subunit alpha 1)
- H1-0 (H1.0 linker histone)
- H1-10 (H1.10 linker histone)
- HAS2 (hyaluronan synthase 2)
- HIVEP2 (HIVEP zinc finger 2)
- HOXA5 (homeobox A5)
- HOXC6 (homeobox C6)
- IFIT1 (interferon induced protein with tetratricopeptide repeats 1)
- IL1B (interleukin 1 beta)
- INAVA (innate immunity activator)
- INHBA (inhibin subunit beta A)
- ITPKB (inositol-trisphosphate 3-kinase B)
- KIF15 (kinesin family member 15)
- KRT75 (keratin 75)
- LIF (LIF interleukin 6 family cytokine)
- LYPD1 (LY6/PLAUR domain containing 1)
- MAK16 (MAK16 homolog)
- MAP2K6 (mitogen-activated protein kinase kinase 6)
- MEF2C (myocyte enhancer factor 2C)
- MRTFB (myocardin related transcription factor B)
- MTSS1 (MTSS I-BAR domain containing 1)
- NCOR2 (nuclear receptor corepressor 2)
- NET1 (neuroepithelial cell transforming 1)
- NR3C2 (nuclear receptor subfamily 3 group C member 2)
- NREP (neuronal regeneration related protein)
- OTULINL (OTU deubiquitinase with linear linkage specificity like)
- P2RY2 (purinergic receptor P2Y2)
- PAK6 (p21 (RAC1) activated kinase 6)
- PALMD (palmdelphin)
- PATZ1 (POZ/BTB and AT hook containing zinc finger 1)
- PDGFRA (platelet derived growth factor receptor alpha)
- PECAM1 (platelet and endothelial cell adhesion molecule 1)
- PELP1 (proline, glutamate and leucine rich protein 1)
- PER2 (period circadian regulator 2)
- PHLDA1 (pleckstrin homology like domain family A member 1)
- PIK3C2B (phosphatidylinositol-4-phosphate 3-kinase catalytic subunit type 2 beta)
- PLAU (plasminogen activator, urokinase)
- PLCL2 (phospholipase C like 2)
- PLPP3 (phospholipid phosphatase 3)
- PPARG (peroxisome proliferator activated receptor gamma)
- PTX3 (pentraxin 3)
- RANBP6 (RAN binding protein 6)
- RASSF2 (Ras association domain family member 2)
- RBPMS (RNA binding protein, mRNA processing factor)
- RGS2 (regulator of G protein signaling 2)
- ROR1 (ROR family WNT receptor 1)
- SHROOM2 (shroom family member 2)
- SIPA1L1 (signal induced proliferation associated 1 like 1)
- SMC4 (structural maintenance of chromosomes 4)
- SOX13 (SRY-box transcription factor 13)
- SOX9 (SRY-box transcription factor 9)
- SPRY1 (sprouty RTK signaling antagonist 1)
- SPRY4 (sprouty RTK signaling antagonist 4)
- TBC1D8 (TBC1 domain family member 8)
- TCF4 (transcription factor 4)
- TCF7L2 (transcription factor 7 like 2)
- TENM4 (teneurin transmembrane protein 4)
- TGFBR2 (transforming growth factor beta receptor 2)
- TMC5 (transmembrane channel like 5)
- TMCO6 (transmembrane and coiled-coil domains 6)
- TMEM63A (transmembrane protein 63A)
- TNFAIP3 (TNF alpha induced protein 3)
- TNFSF15 (TNF superfamily member 15)
- TNS3 (tensin 3)
- TRIB2 (tribbles pseudokinase 2)
- TRIM38 (tripartite motif containing 38)
- TRIP6 (thyroid hormone receptor interactor 6)
- TRMU (tRNA mitochondrial 2-thiouridylase)
- TSPAN12 (tetraspanin 12)
- TSPYL5 (TSPY like 5)
- TXNIP (thioredoxin interacting protein)
- WWTR1 (WW domain containing transcription regulator 1)
- ZFHX4 (zinc finger homeobox 4)
- ZMYND8 (zinc finger MYND-type containing 8)
- ZNF22 (zinc finger protein 22)
- ZNF248 (zinc finger protein 248)
- ZNF365 (zinc finger protein 365)
- ZNF512B (zinc finger protein 512B)

Up in PC3 cells (149):
ABHD3, ABHD4, ADAMTS1, ADM, AKR1B10, AKR1C1, AKR1C2, AKR1C3, AMIGO2, APOL2, ARG2, ASNS, ASPH, ATF3, ATP6V1C1, BACH1, BAG3, BCL2L13, BMAL1, BRF2, C11orf71, C3orf52, CASP7, CDKN1A, CERS6,
CHAC1, CHRNA5, CLN8, CLU, COQ7, CREM, CSGALNACT2, CSRP2, CUTC, CXCL3, CXCL8, CYP39A1, DDIT3, DDIT4, DET1, DHRS9, DNAJA1, DNAJB1, DNAJB2, DNAJB4, DNAJB9, DNAJC3, DOCK10, DUSP1, DUSP3,
EAF2, FICD, GABARAPL1, GABARAPL3, GADD45A, GCLC, GCLM, GCNT3, GDF15, GK, GLA, GLS, GNAQ, GPATCH2, HBEGF, HERPUD1, HLA-F-AS1, HMGCS1, HMOX1, HSPA13, HSPA1A, HSPA1B, HSPA1L, HSPA4L, HSPA6,
HSPB8, HSPH1, IL13RA2, IL1R1, IL33R, IL6R, IL7R, INSIG1, IRS2, JMJD6, JOSD1, JUND, KCTD7, KLF6, KLHL21, KLHL24, KMO, MACIR, MAFF, MAFG, MAP1LC3B, MAPK6, MBOAT7, MICA, MICB,
MIR22, MIR22HG, MSX1, NAV3, NCF2, NCOA3, NPC1, NQO2, NUPR1, OSER1, OSGIN1, P4HA2, PCK2, PMAIP1, PPP1R15A, PPP3CC, RABGEF1, RIT1, RND3, RNF19B, RRAGC, RUBCN, SENP5, SLC1A4, SLC30A1,
SLC3A2, SLC7A11, SORBS1, ST3GAL6, STC2, STX3, STYK1, TFE3, TMEM47, TNFSF9, TPST2, TRIB3, TRIM16, TRIM26, TSPYL2, TULP3, UGDH, VIPAS39, ZFP36, ZNF10, ZNF143, ZNF227, ZNF473, ZSCAN31

Compound: lomustine
